Organism: Homo sapiens
Source: Enrichr library LINCS L1000 Chem Pert
Set type: genes differentially expressed after treatment with a drug or compound
Resource: https://clue.io/

Up-regulated or higher (56):
SYNE2 EPHB2 CLEC4A DYNC1LI2 TDRD3 ZNF821 CFH ATF2 ADAMTS8 ADAP2 PPIA PPFIBP2 PHGDH CEP104 IQGAP1 BLOC1S1 METTL4 ZNF862 B9D2 NOC2L GRIN1 ELF5 CASKIN2 HDAC6 LOC100170939
RFC5 PSMA7 GNL3L DUSP22 ALPG TM4SF1 RPAP1 NIPSNAP1 HCCS ATXN10 RBPJ AK2 PTPRO KCND3 CALM1 DCAF11 AKR1C1 ERBIN CA4 STAMBP GAR1 FUBP1 GTF2E2 BEX4 ZNF83
PPAT GTPBP3 PROS1 DDR2 LILRB3 ST8SIA3

Down-regulated or lower (37):
P2RY14 PUF60 RBCK1 PRSS23 DNAI2 NR0B1 CAPZA2 MTCL1 CDKL5 ADAM22 ALOX12B BAD BAZ2A NR0B2 ABHD2 BMP1 GUCY1A2 EED STAT5B BCKDHB ITPK1 FERMT2 OR2W1 TIMM17B CLTCL1
POP4 ATP8B4 P2RY2 GNA11 ASXL2 CRYBB1 CDC40 NRIP3 CPA2 FOLH1 ADGRE3 ATP2A3

Gene set: CPD003 MCF7 24H-toremifene-10.0
